# chenodeoxycholic acid-7310

Organism: Homo sapiens
Source: Harmonizome dataset CMAP Signatures of Differentially Expressed Genes for Small Molecules
Set type: small molecule perturbation
Association: gene-small molecule associations by differential expression of gene following small molecule perturbation
Measurement: gene expression by microarray

Increased expression (99):
- AFAP1 (actin filament associated protein 1)
- ATXN2L (ataxin 2 like)
- BCL2L11 (BCL2 like 11)
- BFSP1 (beaded filament structural protein 1)
- BIRC3 (baculoviral IAP repeat containing 3)
- BRF2 (BRF2 general transcription factor IIIB subunit)
- CA5B (carbonic anhydrase 5B)
- CA9 (carbonic anhydrase 9)
- CAV2 (caveolin 2)
- CBL (Cbl proto-oncogene)
- CBLIF (cobalamin binding intrinsic factor)
- CLCN7 (Cl-/H+ antiporter 7)
- CTNND2 (catenin delta 2)
- CUL7 (cullin 7)
- DAZAP2 (DAZ associated protein 2)
- DESI2 (desumoylating isopeptidase 2)
- DNAJB9 (DnaJ heat shock protein family (Hsp40) member B9)
- DUSP8 (dual specificity phosphatase 8)
- ENTPD1 (ectonucleoside triphosphate diphosphohydrolase 1)
- EPPK1 (epiplakin 1)
- GAD1 (glutamate decarboxylase 1)
- GCFC2 (GC-rich sequence DNA-binding factor 2)
- GNA14 (G protein subunit alpha 14)
- GSK3A (glycogen synthase kinase 3 alpha)
- GTF2I (general transcription factor IIi)
- HERC4 (HECT and RLD domain containing E3 ubiquitin protein ligase 4)
- HOMER3 (homer scaffold protein 3)
- HSF2 (heat shock transcription factor 2)
- IFIH1 (interferon induced with helicase C domain 1)
- IL15 (interleukin 15)
- INPP5B (inositol polyphosphate-5-phosphatase B)
- KBTBD11 (kelch repeat and BTB domain containing 11)
- KIF5C (kinesin family member 5C)
- KMT2A (lysine methyltransferase 2A)
- KRT34 (keratin 34)
- LIFR (LIF receptor subunit alpha)
- LIG3 (DNA ligase 3)
- LRP3 (LDL receptor related protein 3)
- MAP2K7 (mitogen-activated protein kinase kinase 7)
- MAPK8IP1 (mitogen-activated protein kinase 8 interacting protein 1)
- MBNL2 (muscleblind like splicing regulator 2)
- MID1 (midline 1)
- MLF1 (myeloid leukemia factor 1)
- MMP14 (matrix metallopeptidase 14)
- MRS2 (magnesium transporter MRS2)
- MTMR11 (myotubularin related protein 11)
- MTRF1L (mitochondrial translation release factor 1 like)
- MYL4 (myosin light chain 4)
- N4BP1 (NEDD4 binding protein 1)
- NEDD9 (neural precursor cell expressed, developmentally down-regulated 9)
- NF2 (NF2, moesin-ezrin-radixin like (MERLIN) tumor suppressor)
- NFKBIL1 (NFKB inhibitor like 1)
- NINJ1 (ninjurin 1)
- OSBP2 (oxysterol binding protein 2)
- PCYT1A (phosphate cytidylyltransferase 1A, choline)
- PECAM1 (platelet and endothelial cell adhesion molecule 1)
- PIAS4 (protein inhibitor of activated STAT 4)
- PIP5K1A (phosphatidylinositol-4-phosphate 5-kinase type 1 alpha)
- PKP3 (plakophilin 3)
- PLCH1 (phospholipase C eta 1)
- PLXNB3 (plexin B3)
- PPARA (peroxisome proliferator activated receptor alpha)
- PPIL2 (peptidylprolyl isomerase like 2)
- PRKAR2A (protein kinase cAMP-dependent type II regulatory subunit alpha)
- PRSS16 (serine protease 16)
- PTPN11 (protein tyrosine phosphatase non-receptor type 11)
- PTPN2 (protein tyrosine phosphatase non-receptor type 2)
- PTPN21 (protein tyrosine phosphatase non-receptor type 21)
- PWAR5 (Prader Willi/Angelman region RNA 5)
- RAD50 (RAD50 double strand break repair protein)
- RASA3 (RAS p21 protein activator 3)
- RPS3A (ribosomal protein S3A)
- RRP12 (ribosomal RNA processing 12 homolog)
- RUNX1T1 (RUNX1 partner transcriptional co-repressor 1)
- SCN1B (sodium voltage-gated channel beta subunit 1)
- SENP6 (SUMO specific peptidase 6)
- SGPL1 (sphingosine-1-phosphate lyase 1)
- SH3BP2 (SH3 domain binding protein 2)
- SIPA1L3 (signal induced proliferation associated 1 like 3)
- SKP2 (S-phase kinase associated protein 2)
- SLC14A1 (solute carrier family 14 member 1 (Kidd blood group))
- SLC25A28 (solute carrier family 25 member 28)
- SLC35D2 (solute carrier family 35 member D2)
- SLC35F6 (solute carrier family 35 member F6)
- SMC1A (structural maintenance of chromosomes 1A)
- SPATA2L (spermatogenesis associated 2 like)
- SPRED2 (sprouty related EVH1 domain containing 2)
- STAG3L4 (STAG3 cohesin complex component like 4 (pseudogene))
- SYTL2 (synaptotagmin like 2)
- TAOK2 (TAO kinase 2)
- TESPA1 (thymocyte expressed, positive selection associated 1)
- TM2D1 (TM2 domain containing 1)
- TMEM231 (transmembrane protein 231)
- TPSAB1 (tryptase alpha/beta 1)
- TRPC5 (transient receptor potential cation channel subfamily C member 5)
- TTLL7 (tubulin tyrosine ligase like 7)
- WIPF1 (WAS/WASL interacting protein family member 1)
- ZBTB7A (zinc finger and BTB domain containing 7A)
- ZNF639 (zinc finger protein 639)

Decreased expression (96):
- EPHA4 (EPH receptor A4)
- ZNF749 (zinc finger protein 749)
- ST3GAL5 (ST3 beta-galactoside alpha-2,3-sialyltransferase 5)
- NBEAL2 (neurobeachin like 2)
- CYP17A1 (cytochrome P450 family 17 subfamily A member 1)
- AHDC1 (AT-hook DNA binding motif containing 1)
- IL11RA (interleukin 11 receptor subunit alpha)
- FBXL15 (F-box and leucine rich repeat protein 15)
- AUH (AU RNA binding methylglutaconyl-CoA hydratase)
- EYA4 (EYA transcriptional coactivator and phosphatase 4)
- PAIP2B (poly(A) binding protein interacting protein 2B)
- ALPK1 (alpha kinase 1)
- HSD3B2 (hydroxy-delta-5-steroid dehydrogenase, 3 beta- and steroid delta-isomerase 2)
- SAMD9 (sterile alpha motif domain containing 9)
- LIN7B (lin-7 cell polarity scaffold B)
- GTF2A1 (general transcription factor IIA subunit 1)
- FOXC1 (forkhead box C1)
- STBD1 (starch binding domain 1)
- MUC3B (mucin 3B, cell surface associated)
- EXTL3 (exostosin like glycosyltransferase 3)
- PLAC1 (placenta associated 1)
- TXNL4B (thioredoxin like 4B)
- SOX12 (SRY-box transcription factor 12)
- ZNF778 (zinc finger protein 778)
- ZNF34 (zinc finger protein 34)
- SPTLC3 (serine palmitoyltransferase long chain base subunit 3)
- ZNF580 (zinc finger protein 580)
- KIAA0319L (KIAA0319 like)
- TBC1D17 (TBC1 domain family member 17)
- GSTCD (glutathione S-transferase C-terminal domain containing)
- DLK1 (delta like non-canonical Notch ligand 1)
- PDK1 (pyruvate dehydrogenase kinase 1)
- SLC3A2 (solute carrier family 3 member 2)
- CNNM4 (cyclin and CBS domain divalent metal cation transport mediator 4)
- GMIP (GEM interacting protein)
- KIRREL1 (kirre like nephrin family adhesion molecule 1)
- EAF2 (ELL associated factor 2)
- AKR1B1 (aldo-keto reductase family 1 member B)
- SMARCD3 (SWI/SNF related BAF chromatin remodeling complex subunit D3)
- HOOK2 (hook microtubule tethering protein 2)
- SLC37A1 (solute carrier family 37 member 1)
- NCS1 (neuronal calcium sensor 1)
- SH3TC2 (SH3 domain and tetratricopeptide repeats 2)
- SLC2A6 (solute carrier family 2 member 6)
- TBXAS1 (thromboxane A synthase 1)
- TBC1D19 (TBC1 domain family member 19)
- MRNIP (MRN complex interacting protein)
- HOXC13 (homeobox C13)
- LRFN3 (leucine rich repeat and fibronectin type III domain containing 3)
- RAB3IL1 (RAB3A interacting protein like 1)
- CCP110 (centriolar coiled-coil protein 110)
- RBL1 (RB transcriptional corepressor like 1)
- CASZ1 (castor zinc finger 1)
- STAR (steroidogenic acute regulatory protein)
- NOCT (nocturnin)
- PCDHGB5 (protocadherin gamma subfamily B, 5)
- ZNF667 (zinc finger protein 667)
- PPL (periplakin)
- TTC17 (tetratricopeptide repeat domain 17)
- CLSPN (claspin)
- LNPEP (leucyl and cystinyl aminopeptidase)
- ELOVL4 (ELOVL fatty acid elongase 4)
- TSKU (tsukushi, small leucine rich proteoglycan)
- KBTBD4 (kelch repeat and BTB domain containing 4)
- SPEG (striated muscle enriched protein kinase)
- IFI6 (interferon alpha inducible protein 6)
- BDH1 (3-hydroxybutyrate dehydrogenase 1)
- ADPRM (ADP-ribose/CDP-alcohol diphosphatase, manganese dependent)
- VPS33A (VPS33A core subunit of CORVET and HOPS complexes)
- SCAMP5 (secretory carrier membrane protein 5)
- CWF19L1 (CWF19 like cell cycle control factor 1)
- ABCA3 (ATP binding cassette subfamily A member 3)
- OPA3 (outer mitochondrial membrane lipid metabolism regulator OPA3)
- FAM53B (family with sequence similarity 53 member B)
- ANTKMT (adenine nucleotide translocase lysine methyltransferase)
- TENM1 (teneurin transmembrane protein 1)
- B4GALNT1 (beta-1,4-N-acetyl-galactosaminyltransferase 1)
- CORO2A (coronin 2A)
- CAPN15 (calpain 15)
- RHPN1-AS1 (RHPN1 antisense RNA 1)
- CDADC1 (cytidine and dCMP deaminase domain containing 1)
- TUBA3C (tubulin alpha 3c)
- ZNF212 (zinc finger protein 212)
- MAGEA6 (MAGE family member A6)
- PLD2 (phospholipase D2)
- FANCC (FA complementation group C)
- KLHL3 (kelch like family member 3)
- KMT5A (lysine methyltransferase 5A)
- ZNF197 (zinc finger protein 197)
- KLHL25 (kelch like family member 25)
- ZBTB39 (zinc finger and BTB domain containing 39)
- KDM5C (lysine demethylase 5C)
- APOLD1 (apolipoprotein L domain containing 1)
- ERAP2 (endoplasmic reticulum aminopeptidase 2)
- TMEM121 (transmembrane protein 121)
- ELP6 (elongator acetyltransferase complex subunit 6)
